Gene set: Cleavage Apa Ltp Reads GSE84643 1
Species: Mus musculus
Database: Enrichr library RNAseq Automatic GEO Signatures Mouse
Study: GSE84643
Set type: genes differentially expressed between conditions of a GEO RNA-seq study

Up-regulated or higher (250):
2210016L21Rik, 4930523C07Rik, 4931440P22Rik, Abhd2, Adamts1, Amigo3, Ankrd28, Ankrd39, Ap5m1, Apol8, Arhgap17, Arid5a, Arl4d, Arpp19, Arrdc3, Arxes1, Atf3, Atp6v0e, Baiap2, Bdnf, Btg2, C2cd4b, Cacna1e, Ccdc184, Ccdc86,
Ccn1, Ccnl1, Ccrl2, Cdc42ep5, Cdh22, Cdk11b, Cebpb, Cenpq, Chd9, Ciart, Cited2, Clk1, Coq10b, Cox5a, Cpeb3, Cpt1b, Cript, Crxos, Csrnp1, Cwc25, Cwh43, Cxadr, D3Ertd751e, Dbpht2, Dio2,
Dnajb1, Dnajb5, Dpcd, Dusp1, Dusp14, Dusp4, Dusp5, Dusp6, Dxo, Dyrk2, Egr1, Egr2, Egr3, Egr4, Eny2, Errfi1, Espl1, Espn, Erf, F8a, Fbxo33, Fdps, Fem1b, Fmo1, Fos,
Fosb, Fosl2, Foxg1, Frmd6, Gadd45a, Gadd45b, Gadd45g, Gcc1, Gem, Ghsr, Gm13889, Gm2546, Gm5124, Gm5422, Gm7361, Gm8279, Gpr19, Gpr3, Gprc5a, H2ac19, Hip1, Hspa14, Idh1, Ier2, Il21,
Ing2, Insig1, Irf2bp2, Irs2, Jun, Junb, Jund, Kcnk10, Kctd12, Kdm6b, Klf2, Klf4, Klf6, Klf9, Lcmt2, Lpar6, Lrrc8d, Lrrtm2, Maff, Mafk, Map1s, Mcl1, Mex3b, Mideas, Midn,
Mocs3, Myl12a, N4bp2l1, Nbn, Ndfip1, Ndufs8, Ndufv1, Nfil3, Nfkbiz, Arc, Npas4, Nptx2, Nr4a1, Nr4a2, Nr4a3, Nrarp, Nudt14, Onecut2, Otud1, Ovca2, Pax6, Pcx, Pde4b, Pdk4, Per1,
Pex5, Phlda1, Pim1, Plaa, Plk2, Pnrc1, Poglut3, Pou3f3, Ppa2, Ppp1r15a, Ppp1r15b, Ppp1r3g, Psmb9, Ptbp1, Ptgs2, Pvr, Pwwp4a, Rab20, Rabgef1, Rasd1, Rasl11a, Rasl11b, Rassf10, Rel, Rell1,
Rfx4, Rgs2, Rgs4, Rnd3, Rnf122, Zfp36, Rnf19a, Rorb, Rpl5-ps2, Rrad, Rtl5, Scg2, Scyl2, Sec16a, Septin4, Sertad3, Sertad4b, Sertm1, Sfrp4, Sgip1, Sgk1, Sik1, Slc2a3, Slc3a2, Slc66a2,
Smad7, Smchd1, Snx18, Sox11, Sox21, Sp110, Spry2, Spty2d1, Srf, Srsf7, Susd1, Taf7, Tbc1d1, Tc2n, Tdrp, Tent2, Tent5a, Tent5c, Tex10, Thap6, Thbs1, Tinf2, Tiparp, Tlcd3a, Tmem88,
Tnfaip2, Tpbg, Trh, Trib1, Tsc22d1, Tsc22d2, Txndc11, Uba6, Ube2o, Ubl3, Ugcg, Usp36, Utp14b, Vwa5b1, Whr1, Zbtb41, Zdbf2, Zfp184, Zfp217, Zfp36l1, Zfp516, Zfp655, Zic1, Zic5, Zswim6

Down-regulated or lower (250):
Gstm6, Ackr5, Eif6, Ddx28, Zfp157, Vps11, Mettl22, Snx22, Cox7a2, Rdh14, Tmem14c, BC004004, Zfp639, Miga1, Elof1, B3galt4, Tab1, Eipr1, Npc1, Irf6, Supv3l1, Mmd2, Dctpp1, Nfya, Lipt2,
Aprt, Mtif3, Dmrtb1, Ramp1, Dnajc28, Nol9, Kcnip4, Hsd17b10, Tmcc2, Map10, Atp5f1e, Usp30, Armc5, Mepce, Ctu1, Zfp2, Tceal6, Fbxo46, Btnl9, Aldh1b1, Wnt10a, Zbtb42, Ndufb9, Snd1, Dleu7,
Asphd2, Mterf2, Sdhb, Hgs, Pmm1, Pcdhga4, Thrsp, Rpl11, Gm10762, Cbr4, Rab40b, Fn3krp, Slco2b1, Gas7, Tysnd1, Fastkd3, Gabra1, Ints5, Phaf1, Chic1, Prdx6, Dab2ip, Commd5, Tmem68, Slc30a9,
Lsm3, Aimp2, Mto1, Commd1, Zfp712, Nudt17, Wtap, Xkr8, Tmx2, Ddit4l, Rprm, Rcan3, Rilpl1, Polr1d, Nicol1, Copz1, Zmynd19, Mrpl46, Sumo3, Mipep, Spsb4, Hes5, Mc1r, Alkbh7, Pop7,
Tbxa2r, Carmil1, Dnph1, Tgif2, Vipas39, Zfp346, Amer3, Bet1l, Ucp3, Zmym6, Mtmr2, Tmem121b, Chst15, Tpd52l1, Fancf, Phax, Timm10, Gm9978, Rpn1, Gm15464, Dus1l, Mtx1, Slc35c1, Lmcd1, Rffl,
Tceanc2, Il17rd, Fuom, Wdr73, Mrps21, Atg12, Asb8, Zfp518b, Phpt1, Cst6, Pdcd5, Dkkl1, Fhl3, Hps6, Cenpt, Anapc5, Setmar, Inhbb, Rpl41, Wdr20, Dcp2, Dnajc14, Ccdc166, Zfp646, Gpank1,
Pisd-ps2, Sdc2, Parl, Oas1c, Dhx37, Trappc4, Zkscan14, H2-DMb2, Ddx59, Neurl2, Neu1, GM42742, B3galt6, Copb2, Dnajc9, Cela1, Ro60, Git1, Ca12, Suz12, B3gnt7, Aldh3a2, Tspo, Rasl12, Psg16,
Kif7, Omp, Kcnd1, Gsto2, Hba-a2, Klhl20, Oaz1, Klhl35, Ddit3, Ctrl, Rps8-ps1, Acss1, 3100002H09Rik, Gm3755, Skic8, Txnip, Scd4, Mbtd1, Hectd3, Zcchc3, Polr2f, Fuca1, Adam10, Jrk, Nabp2,
Itgb7, Rhbdf1, Zbtb12, Tstd2, Parp10, Kcns1, Fermt3, Gal3st2c, Rtcb, Nek11, Aldh1l2, CK137956, Hpdl, Mrpl27, Cep20, Rnf146, Napa, Twist2, Arv1, Zfp799, Zbtb5, Zfp597, Schip1, Tas1r1, Ndel1,
Pym1, Wdr54, Gnmt, Mgmt, Clmb, Rpl9, Ppcs, Lmo1, Psmf1, Plpp7, Ppp1r26, Pcdhga3, Supt7l, Rbbp5, Rpl13, Gemin7, Pinx1, Pex19, Cdip1, Ptpn6, Ajuba, Mtfp1, Dpp3, Gtf3c5, Bloc1s3
